AZD-5069
Homo sapiens, Enrichr library LINCS L1000 Chem Pert Consensus Sigs

Set type: genes differentially expressed after treatment with a drug or compound
Resource: https://maayanlab.cloud/sigcom-lincs/#/Download

Up-regulated or higher (250):
RGCC, SLC2A3, CD38, NCAM1, ADCY7, NUSAP1, PALLD, PSMD3, STK10, DAXX, CD163, C1QB, CHODL, FXYD6, TIMELESS, PDE4B, NOLC1, UFSP2, SEMA4A, AZGP1, QRSL1, ODC1, SH3GL3, RGS5, HMGCS2,
CRELD2, CDKN1B, GABBR1, MAPK13, C7, RELN, SLC7A5, APMAP, STMN2, PDGFRL, GSAP, FGR, DSC3, ATXN10, CIAPIN1, FBN1, LMNB1, TAF1D, CCNA1, IRF8, LMO4, SPATS2L, NUP85, CD200, CKAP4,
NCAPD2, OSBPL10, BRD7, RRP12, PCCB, FRMD4B, ALDH1A1, IFT57, ALOX5, RNF167, LAMP3, VWF, TNFRSF1B, MTMR2, WNT5A, NEFM, BAMBI, CCL4, PRNP, HOXC10, GADD45B, ACACA, CPM, TMEM87A, SIAH2,
GPM6A, ELOVL2, PTPN6, SHC1, MTUS1, CCL20, RAI14, PTPRZ1, CCL18, NUPR1, RFC2, RIMS3, WASF1, FOXO3, NDNF, SCYL3, IDH2, SUPV3L1, HSPA4, ITGB3, ITGAM, OXCT1, TRIB3, SOX4, GOLGA8A,
FASN, ARG1, MARCKS, APOC1, TGFBR2, ASAP2, GSTA4, ETFB, SERPINB2, MICAL1, AKT3, MYOF, TBC1D9, SLC38A1, IGF2BP3, PCDH9, NETO2, JPT2, LAMA4, SLC16A1, PCLO, CLCN3, WIF1, GNA13, NR2F1,
FKBP5, SERHL2, PI4KA, ABLIM1, C1QA, FAR2, SIDT2, TMEM100, FOSB, CLIC3, EPB41L2, ME1, PDZD2, ABCA3, DCXR, CLDN8, NOL3, SERPINE2, ST6GAL1, HMGB2, OXSR1, SLC5A6, HK3, SPARC, BLNK,
ARG2, TPM1, MFAP3L, CDH1, PLEKHA1, FKBP1B, MCM2, NIP7, ZW10, MYBPC1, CXADR, NUDT11, GRB7, ALOX15B, TMEM176B, MED24, MAPK14, PELI1, NUDT4, LYVE1, SCARB2, EFNA1, GPER1, POGLUT2, COL5A1,
BEX1, ALDH1A2, PAX5, SLC2A10, HLA-DOB, SMC6, MEF2C, SEMA3C, DIO2, ANXA3, TMSB15A, ZNF395, UGT2B28, LAMP5, COL5A2, CELSR1, FAIM2, E2F2, IL27RA, LRPPRC, TYMS, ABCG2, SCD5, CES1, CHST15,
EIF4G1, CAST, ATP8A1, ADGRG1, AREG, SCEL, PRPH, SOSTDC1, AP2B1, PGAP3, PIP, OPN3, MYRF, RGS4, COPS7A, CRKL, GUSB, SYT1, PRC1, RRM2, SLC6A15, CDH5, OLFM1, ARHGAP29, ACSL1,
NOD2, TLK2, KMO, DBI, NCOA6, SNCA, FSD1, AKAP12, PTK2, FOSL2, U2SURP, ABHD11, MSH6, PUS7, FILIP1L, ALCAM, TMEM268, WIPF2, CLCA2, IGFBP4, F12, SCD, CTTN, FBN2, ITGB2

Down-regulated or lower (247):
ACTB ACTN4 ADGRE2 ADGRE5 AGR2 AKR1C3 AKR7A2 AKR7A3 ALB ALDOA ALG13 AMDHD2 AMIGO2 AQP3 ARHGAP22 ARMCX1 ARMCX2 ASS1 ATRX BACE2 BEX3 BID BPIFA1 BST2 C2CD2
CAVIN3 CD40 CD44 CEACAM5 CEBPB CHAC1 CHI3L1 CLC CLEC5A CLNS1A CLTB COL4A5 CP CST1 CST6 CSTA CTSD CUEDC1 CXCL11 CXCL5 CXCR4 CYB5A CYP1B1 CYP26B1 DCK
DCLK1 DCPH1 DCUN1D4 DENND1B DEPTOR DHCR24 DNAJA3 DNAJC15 DSE DSP DUSP10 EAPP ENO1 ENPP2 EPHX1 FAM110B FAM117A FAM13A FASTKD5 FBLN5 FGB FGFR1 FMO3 FOLR1 FRZB
G3BP1 GABRP GADD45A GEM GIMAP6 GLS GMDS GMPR GNAS GPC4 GPX3 GREM1 GRHPR GRSF1 GSPT2 GSTA1 GULP1 HAS2 HGF HLA-B HMGB3 HMGCS1 HNMT HOXA5 HOXB2
HSD17B11 HSPA8 HSPB7 IDO1 IER5 IFI27 IFITM1 IGFBP3 IL11RA IL6R INPP4B INSIG1 IPO13 ITGA7 KCNE4 KLHL21 KRT14 KRT16 KRT17 KRT5 KRT6A KRT6B KRT81 KYNU LACTB2
LAMP2 LAPTM4B LDOC1 LEPR LEPROT LGR4 LPCAT4 LY75 LYPD1 MAEA MARCKSL1 MAST4 MCUR1 MDFIC MEIS2 MICALL2 MLPH MNAT1 MRPS12 MRPS2 MSMB MT1G MT1H MT1X MUC5AC
MYBL1 MYO5C NDUFB1 NDUFB6 NPC2 NPR3 NPY1R NR3C1 NVL OSBPL3 P4HTM PAEP PAK1 PCK1 PCP4 PFDN4 PHACTR2 PHLDA3 PITX1 PLA2G10 PLAAT3 PLAU PLEKHA5 PLEKHF1 PLPP2
PLXND1 PMP22 POLR1D PSCA PTER RAP2A RASA4 REG1A RFTN1 RGS1 RIPOR2 RNF115 RPA3 RPS26 RPS27L RPS5 RRAD RRS1 RUNX3 RXRA S100A2 SCARB1 SERPINB3 SERPINB5 SERPINI1
SFN SH3BGR SIRT3 SIX1 SLC25A6 SLC46A3 SLC6A14 SLC75A1 SMPDL3B SNRPD2 SPINK1 SPOCK1 SPRR1B SSBP2 SSR4 STK38L STK39 TAX1BP3 TBC1D9B TENT5A TFF1 TFF3 TFPI TFRC TIAM1
TIMP1 TM4SF20 TM7SF2 TM7SF3 TMEM165 TMEM70 TMPRSS3 TNFRSF12A TNFSF4 TPSAB1 TPSB2 TRAPPC3 TRAPPC6A TRAT1 TSPAN6 TXN TXNIP UGDH UGT2B17 UQCRFS1 WNT5B ZNF91
